Organism: Homo sapiens
Source: Enrichr library LINCS L1000 Chem Pert
Set type: genes differentially expressed after treatment with a drug or compound
Resource: https://clue.io/

Up-regulated or higher (98):
ACO2, ADAMTS8, ADCY1, ADH5, AGRN, ALOX5AP, APEH, ARID1A, ATP2B2, ATP6V0A1, BAZ2A, C5, CCL17, CNTN1, COCH, COL4A3, COPS8, COX7A2, COX7B, CRK, CTRB2, CXCR4, CYP1A2, CYP2R1, CYP2W1,
DICER1, ELOVL6, ESR1, FERMT2, GOLGA2, GOLGB1, HSP90B1, HSPH1, HUNK, HUS1, IGHM, IL16, IL17RC, IL22RA1, IL27RA, INHBE, ITGA2B, ITGA5, ITPK1, JAK3, KDM2A, KLF9, LOX, MAP2K2, MBD2,
MBNL1, MEIS3P1, MELK, MLNR, MRM1, NBR1, NCR3, NEU2, NPEPL1, NPTN, NPTX1, NRG1, NRL, NRSN2, NRTN, PATJ, PLP1, PLPBP, PLS3, PLXDC1, POU3F2, PPFIBP2, PPIA, PPP1R14B, PRKCI,
PRX, PTK2B, PTMA, PTN, REEP4, RRN3, RTN3, SLC27A3, SLC30A10, SPICE1, SPPL2B, SRC, SYNRG, TADA3, TAOK2, TLL2, VEGFA, ZNF586, ZSWIM1, ZWILCH, ZWINT, ZXDB, ZXDC

Down-regulated or lower (96):
ABCA5, ABCC5, ABLIM1, ACO2, ACYP2, AFM, AGO1, AIMP2, ANXA11, AP3S2, AP4E1, APBB2, APC2, AQP7, ARHGAP25, ARHGEF4, ARMH3, ASGR2, ATPAF2, B4GALT1, B4GALT3, BCL7A, C1RL, C2, CA4,
CAPN9, CAPZB, CCDC30, CDC25B, CDC42EP4, CDK2, CDKN2A, CEP57, CHP2, COL4A3, CPSF7, CRYZ, CYP1A1, CYP2A6, CYP2A7, DKK3, DNAJC22, DOK4, DSP, EBF2, EGFR, EHMT1, ELK4, FAM149B1, FFAR2,
FKBP4, FZD7, GABRR2, GATA2, GDPD5, GLP2R, GPATCH8, GPX1, GYS1, HARS1, HDAC6, HK3, HSPA1A, IKBKB, KCTD5, KYAT3, LAMP5, LCOR, LINC01565, NFKB2, NUP133, PGRMC1, POP4, RECK, SCYL3,
SMNDC1, SPAG7, STK38, TJP1, TNFRSF21, TSC22D3, ZNF148, ZNF593, ZNF783, ZNF787, ZNF79, ZNF862, ZNHIT2, ZNHIT3, ZNHIT6, ZPBP, ZRSR2, ZSCAN12, ZSCAN16, ZYX, ZZEF1

Gene set: CPC006 TYKNU 6H-piplartine-10.0
